Sirt1-Centered Circuitry Stemness Metastasis GSE112365 2
Homo sapiens, Enrichr library RNAseq Automatic GEO Signatures Human

Study: GSE112365
Set type: genes differentially expressed between conditions of a GEO RNA-seq study

Up-regulated or higher (250):
ABCA1, ADAMTS7, ADAMTSL1, ADD1, ADGRG6, AFAP1, AJUBA, ALDH1L2, AMH, AMOTL2, ANKRD11, AP5Z1, ARHGAP39, ARHGEF40, ARHGEF7, ARL8B, ASNS, ASPNAT, ASS1, ATP6V1C1, B3GNT5, BRPF3, CABLES1, CABLES2, CACNA1A,
CAPN15, CCDC120, CELSR3, CFAP410, CHMP3, CKAP4, CLCN6, CLCN7, CLDN1, CLGN, CMTM3, CNRIP1, COL4A2, COTL1, CPSF1, CREBBP, CTBP1, CXCL5, DENND2A, DKK1, DMTN, DNAAF11, DNAJB12, DNAJC5, DNMBP,
DPH7, DPY19L2, DRAM1, DUSP4, EHD4, ELF4, EPC2, ERV3-1, F8, FAM107B, FAM120C, FAM171A1, FAM193A, FAM43A, FBXO27, FGF12, FGFRL1, FLNA, FZD2, G6PD, GAK, GALNS, GAS6, GBP1, GBP2,
GBP4, GDF15, GIGYF1, GNPTG, GPT2, GRN, GTF3A, H6PD, HELZ2, HEXIM1, HGSNAT, HPS1, HSF4, IFIH1, IL13RA2, IL6, IL7R, INA, INPP5E, IRAK1, JDP2, KAT14, KCNK1, KCTD10, KIAA0232,
L1CAM, LATS2, LAYN, LGALS8, LIF, LPIN1, LRRN1, LSS, LYPD6, MAEA, MAMDC4, MAN2B2, MAP3K14, MARCHF8, MECP2, MGST1, MSC, MVB12B, MYLK, MYOF, NCOA5, NECAB1, NFE2L3, NFKB1, NFKB2,
NFKBIA, NPRL3, NSD2, NT5C2, NUP210, OAS3, PABPC1L, PAN3, PARP12, PATZ1, PCDHA13, PCDHAC2, PFKL, PGD, PIGG, PKD1, PLK2, PLTP, PLXNA2, PPRC1, PRICKLE3, PRKAR1B, PRLR, PRR12, PRXL2A,
PTGER4, PTK2B, PTPN1, PTPN23, R3HCC1L, RAB21, RAB39B, RAPH1, RBM6, RBP4, RFLNA, RFTN1, RFX1, RGS12, RIPOR1, RNF4, RRP12, SACK1H, SAMHD1, SEC16A, SELENON, SH2D4A, SHC2, SHMT2, SIK1,
SLBP, SLC16A5, SLC1A1, SLC1A6, SLC25A38, SLC75A1, SLC7A1, SLC7A5, SMAD3, SMARCA2, SNPH, SOD2, SORCS2, SOX11, SPATA20, SPON2, SRC, STAM, STK40, SUFU, TACC3, TANC1, TBC1D14, TBC1D22A, TBC1D8,
TENM2, TEX261, TFAP2C, THEM6, TIGD5, TLE4, TMEM185A, TMEM250, TNFAIP3, TNIP2, TNS3, TRABD2A, TRAF1, TRIB3, TRIM25, TRIM62, TRIM8, TRIQK, TRPM7, TSPAN14, TXNRD1, UBE3B, ULK1, USP40, UTP14A,
VAPB, VAT1, VPS26A, VPS8, WASF2, WASH5P, WASHC2A, WASHC2C, WBP1L, WDFY2, WDR1, ZC3H4, ZDHHC1, ZMIZ2, ZMYND8, ZNF117, ZNF160, ZNF219, ZNF251, ZNF33A, ZNF347, ZNF467, ZNF623, ZNF84, ZSCAN18

Down-regulated or lower (250):
ABLIM1, ACSS1, ADAM19, ADAM22, ADAMTS14, ADAMTS15, ADAP1, ADD2, ADGRE5, ADGRG1, ADGRL2, ADRA2A, AFAP1L1, AFAP1L2, AKAP6, ALDOC, ALPL, ANGPTL4, ANK1, ANTXR2, ANXA2R, AP000769.1, ARHGAP10, ARHGAP22, ARHGAP24,
ARHGAP45, ARRDC4, ARSJ, ATP1A1, ATP1B1, ATP8B1, BACE2, BEX5, BMERB1, BMP4, BMPER, C14orf132, C1R, CA12, CA9, CALB2, CAMK1D, CAV2, CCDC3, CCDC77, CCND1, CD109, CDH10, CDH11, CDKN1A,
CDR2, CELSR1, CFH, CHD5, CHI3L1, CHRDL1, CILP2, CKB, CLMP, CMBL, COBLL1, COL13A1, COL1A1, COL1A2, COL3A1, CORO6, CPM, CPT1A, CPVL, CRYBG1, CSPG4, CTSH, CYP26B1, DCLK1, DCUN1D5,
DEPP1, DKK3, DNAJB4, DOCK11, DOCK3, DOCK5, DSG2, DUSP14, EBF1, EDIL3, EMB, EMILIN2, EMSY, EN1, EPHA5, EPN2, EPS8, FAM20C, FAT2, FBLN1, FBN1, FGF11, FGF5, FHOD3, FIBCD1,
FLNC, FLRT3, FN1, FOXF1, FZD1, GAS7, GATA2, GATA3, GEMIN4, GFPT2, GGACT, GLUL, GPAT3, GRAMD1B, GUCY1B1, H1-0, HECW2, HLA-B, HOMER2, HOXB5, HOXB6, HOXB8, HRCT1, HTATIP2, HTRA1,
IFFO2, IFI30, IGFBP2, IGFBP4, IGSF3, IL6R, ITGA4, ITGB5, ITPR3, JAG1, JAG2, KCNH3, KIF20A, KIF5C, KRT18, KSR1, LAMA5, LGALS3, LHX2, LOX, LPAR3, LRRN2, MAFB, MATN2, MCAM,
MCC, MET, METTL16, MFAP4, MGP, MLLT11, MLLT3, MYEOV, MYO10, NCAM1, NDRG1, NEURL1B, NGFR, NID2, NLRP1, NPR3, NRN1, NUDT4, NXN, OSBPL10, OSR2, OTX1, PAK3, PCDH18, PCDH7,
PCOLCE2, PDE1C, PDLIM5, PDZRN3, PEG10, PLCL2, PLXND1, PMP22, PODXL, POSTN, PPP1R3B, PRDM8, PRELID2, PRRX1, PTPRD, QRFPR, RAB31, RAC3, RASA4, RASGRF2, RFLNB, RGS5, RP1-152L7.5, RPA1, SERPINA3,
SERTAD4, SFN, SFRP1, SH3RF2, SHROOM3, SIRT1, SLC12A8, SLC25A35, SLC43A2, SLC4A4, SMOC1, SNAI1, SORL1, SOX8, SPAG5, SPARC, SPOCK1, SQOR, ST8SIA2, STEAP1, STEAP2, SUSD5, SV2A, SYNE3, TCF7,
TDO2, TES, THBS2, TLCD2, TM4SF18, TMEFF2, TMTC1, TNC, TNFRSF19, TSHZ3, TTLL7, TUBA4A, UBASH3B, UBE2QL1, UGDH, VASH2, VAV3, VDR, VGLL3, WNT5A, WWC1, XYLT1, YWHAE, ZFPM2, ZNF608
